Captopril_NCI-H2122
Homo sapiens, Harmonizome dataset Tahoe Therapeutics Tahoe 100M Perturbation Atlas

Captopril perturbation in NCI-H2122 cell line (Tahoe Therapeutics)

Set type: drug perturbation
Association: gene-drug perturbation associations by differential expression of gene following drug perturbation
Measurement: gene expression by RNA-seq

Increased expression (100):
NDRG1 GAPDH P4HA1 DTNA DSCAM ERO1A ERRFI1 HOOK2 ERC2 KRT17 FTL ZNF292 PUM2 MDM2 HILPDA S100A9 KYNU FAM13A NFAT5 PTMA ANXA2 MT2A RTN4 ELL2 S100P
MAP3K2 PDE4D RPS19 BNIP3L AKAP9 GARS1 PTPN12 ANXA1 GBE1 NCKAP1 WDR45B RBPJ PPP4R1 RAB7A RAP1B MCTP1 ZFAND3 GOLGA4 MKLN1 DDIT4 FLNB ITCH PTK2 UBC ARRDC3
KIF5B TMEM165 MEF2A CDCP1 RNF149 PABPC1 PPP1CB NGLY1 SDC4 KDM3A SEC31A RYBP SPAG9 PMAIP1 PRRC2C RUNX1 DDX60 TAX1BP1 LRRFIP1 QKI DSTN SEMA4B ATP2C2 KMT2C PNISR
BTG1 HNRNPD NAMPT RPS12 WDR26 CNOT2 RBCK1 MARCHF6 ITGA5 NPM1 ZNF207 ZBTB43 LAMB3 BHLHE40 HIF1A HELZ PDPK1 RNF145 RLF FNBP1L AFTPH RPL23 TPT1 RPS3 KLF5

Decreased expression (100):
LMO7, MYO1E, MUC16, SEMA3C, PITPNC1, CEMIP, COL6A3, EXT1, FN1, MAST4, SGIP1, BACE2, AGAP1, AK1, SVIL, PELI1, SAMD4A, SLTM, MACF1, IMMP2L, IGF1R, BRIP1, ADGRB3, SRGAP1, MGAT5,
SMOC1, LGALS3, TBC1D8, IFIH1, CD44, MMAB, NCOR2, PTPRM, MPRIP, MAML2, OSMR, ZSWIM6, RBM47, DST, TEAD1, ALCAM, BMAL2, SRPK2, JUP, RNF213, CSGALNACT1, TUFT1, SYNE2, EHBP1, ACTG1,
GLIS3, SMYD3, ZBTB38, NALF1, INHBA, PMEPA1, AHNAK, ASPH, MBOAT2, GPRC5A, NPAS2, ASAP1, TAS2R14, MYO1B, PSD3, BPTF, RANBP2, MACC1, PHLDB2, SLC12A6, NAV1, TXNRD1, MYO5B, LIMCH1, AFF1,
DPYD, MYO9A, IFIT2, APBB2, DENND5B, CUX1, KDM4C, TPM4, CRIM1, ANTXR2, USP7, PRKG1, CADM2, NFKBIZ, MICAL2, MEIS1, CEACAM6, CATSPERB, SLC38A2, ERBIN, RCOR1, ADAMTS12, TM4SF1, PDE3A, GON4L
